Organism: Homo sapiens
Source: Enrichr library LINCS L1000 Chem Pert
Set type: genes differentially expressed after treatment with a drug or compound
Resource: https://clue.io/

Up-regulated or higher (67):
- ACTL8 (actin like 8)
- ADAM11 (ADAM metallopeptidase domain 11)
- ADCY2 (adenylate cyclase 2)
- ADCYAP1 (adenylate cyclase activating polypeptide 1)
- AP3D1 (adaptor related protein complex 3 subunit delta 1)
- ARHGAP25 (Rho GTPase activating protein 25)
- ARIH1 (ariadne RBR E3 ubiquitin protein ligase 1)
- ASPHD1 (aspartate beta-hydroxylase domain containing 1)
- ATP11B (ATPase phospholipid transporting 11B (putative))
- ATP2C1 (ATPase secretory pathway Ca2+ transporting 1)
- BBS4 (Bardet-Biedl syndrome 4)
- BLNK (B cell linker)
- BLOC1S1 (biogenesis of lysosomal organelles complex 1 subunit 1)
- BMP15 (bone morphogenetic protein 15)
- C5 (complement C5)
- CBLL1 (Cbl proto-oncogene like 1)
- CCL18 (C-C motif chemokine ligand 18)
- CCL25 (C-C motif chemokine ligand 25)
- CCND2 (cyclin D2)
- CD6 (CD6 molecule)
- CDHR1 (cadherin related family member 1)
- CFH (complement factor H)
- CFLAR (CASP8 and FADD like apoptosis regulator)
- CORIN (corin, serine peptidase)
- CPD (carboxypeptidase D)
- CSF2RA (colony stimulating factor 2 receptor subunit alpha)
- CSTF2T (cleavage stimulation factor subunit 2 tau variant)
- DHTKD1 (dehydrogenase E1 and transketolase domain containing 1)
- DNMT3A (DNA methyltransferase 3 alpha)
- DPM2 (dolichyl-phosphate mannosyltransferase subunit 2, regulatory)
- ERLIN1 (ER lipid raft associated 1)
- GLO1 (glyoxalase I)
- GPR75 (G protein-coupled receptor 75)
- GYS1 (glycogen synthase 1)
- GZMA (granzyme A)
- HESX1 (HESX homeobox 1)
- HINT1 (histidine triad nucleotide binding protein 1)
- HSD17B11 (hydroxysteroid 17-beta dehydrogenase 11)
- IL6ST (interleukin 6 cytokine family signal transducer)
- ILK (integrin linked kinase)
- INHBE (inhibin subunit beta E)
- IREB2 (iron responsive element binding protein 2)
- ITGAE (integrin subunit alpha E)
- JUN (Jun proto-oncogene, AP-1 transcription factor subunit)
- KIF2C (kinesin family member 2C)
- KRT10 (keratin 10)
- MAPRE3 (microtubule associated protein RP/EB family member 3)
- MNAT1 (MNAT1 component of CDK activating kinase)
- NPC1 (NPC intracellular cholesterol transporter 1)
- NQO2 (N-ribosyldihydronicotinamide:quinone dehydrogenase 2)
- NUBP2 (NUBP iron-sulfur cluster assembly factor 2, cytosolic)
- PAX8 (paired box 8)
- PDE4DIP (phosphodiesterase 4D interacting protein)
- PHKG2 (phosphorylase kinase catalytic subunit gamma 2)
- PLCE1 (phospholipase C epsilon 1)
- PSMA7 (proteasome 20S subunit alpha 7)
- PTK2B (protein tyrosine kinase 2 beta)
- RALGDS (ral guanine nucleotide dissociation stimulator)
- RBM15B (RNA binding motif protein 15B)
- RBPMS (RNA binding protein, mRNA processing factor)
- SLC5A6 (solute carrier family 5 member 6)
- SMNDC1 (survival motor neuron domain containing 1)
- SNCA (synuclein alpha)
- TGFB2 (transforming growth factor beta 2)
- TPI1 (triosephosphate isomerase 1)
- VAPB (VAMP associated protein B and C)
- ZNF821 (zinc finger protein 821)

Down-regulated or lower (41):
- ABHD6 (abhydrolase domain containing 6, acylglycerol lipase)
- ACADL (acyl-CoA dehydrogenase long chain)
- ALOX5AP (arachidonate 5-lipoxygenase activating protein)
- ANKRA2 (ankyrin repeat family A member 2)
- APEH (acylaminoacyl-peptide hydrolase)
- ARL4C (ARF like GTPase 4C)
- ATF7IP (activating transcription factor 7 interacting protein)
- ATXN1 (ataxin 1)
- CCND3 (cyclin D3)
- CFLAR (CASP8 and FADD like apoptosis regulator)
- CHRNG (cholinergic receptor nicotinic gamma subunit)
- CLEC1B (C-type lectin domain family 1 member B)
- CREBL2 (cAMP responsive element binding protein like 2)
- DCSTAMP (dendrocyte expressed seven transmembrane protein)
- DYRK1A (dual specificity tyrosine phosphorylation regulated kinase 1A)
- ELOC (elongin C)
- GABBR1 (gamma-aminobutyric acid type B receptor subunit 1)
- GJB5 (gap junction protein beta 5)
- HROB (homologous recombination factor with OB-fold)
- IL13RA1 (interleukin 13 receptor subunit alpha 1)
- IL27RA (interleukin 27 receptor subunit alpha)
- ITIH4 (inter-alpha-trypsin inhibitor heavy chain 4)
- JAG2 (jagged canonical Notch ligand 2)
- LEPR (leptin receptor)
- LOX (lysyl oxidase)
- NR2E3 (nuclear receptor subfamily 2 group E member 3)
- PKD1L1-AS1 (PKD1L1 antisense RNA 1)
- PKLR (pyruvate kinase L/R)
- PMS2P5 (PMS1 homolog 2, mismatch repair system component pseudogene 5)
- PPWD1 (peptidylprolyl isomerase domain and WD repeat containing 1)
- PSG6 (pregnancy specific beta-1-glycoprotein 6)
- PVALB (parvalbumin)
- PVR (PVR cell adhesion molecule)
- RABEPK (Rab9 effector protein with kelch motifs)
- RELB (RELB proto-oncogene, NF-kB subunit)
- RETREG2 (reticulophagy regulator family member 2)
- RRN3 (RNA polymerase I transcription factor RRN3)
- TGFBR2 (transforming growth factor beta receptor 2)
- TIMP2 (TIMP metallopeptidase inhibitor 2)
- TUBB6 (tubulin beta 6 class V)
- WNT7A (Wnt family member 7A)

Gene set: CPC013 HA1E 6H-BRD-K72451865-10.0
